Organism: Homo sapiens
Source: Harmonizome dataset CMAP Signatures of Differentially Expressed Genes for Small Molecules
Set type: small molecule perturbation
Association: gene-small molecule associations by differential expression of gene following small molecule perturbation
Measurement: gene expression by microarray

Increased expression (100):
RECQL4, FAM204A, NOS1AP, LOXL3, CTC1, DGCR8, LMF1, CDYL, ZHX3, IL27RA, RRAS, IFIT5, NR3C1, LMF2, PTCD2, CNPPD1, TAF9B, CTNS, CTBS, KCNH2, TBCD, RRAGD, ZNF16, ATP11A, SF3A2,
DOK4, CHST7, LYRM9, EPOR, REPS1, AP1G2, SENP6, PARPBP, KRIT1, DGCR11, MARK4, PIGO, ZMYM5, CA11, PRR7, ABHD14A, ZNF76, PLD2, ZNF202, USP22, ATAD5, DIS3, NR4A1, RHBDD3, POFUT1,
EHD1, MAP3K5, BMP7, HSPG2, GFOD2, CNNM2, PMS2P2, BMP1, STX7, MRNIP, STK4, GPR107, CAVIN1, SLC23A2, DAPP1, MRPL2, POGZ, LIG3, GRB7, IL4R, ATP13A3, SS18, EPHA1, IVNS1ABP, MCOLN1,
KIF1C, SUGP2, IL6ST, WDR1, SCAMP1, CDK3, BMP2K, DIXDC1, SLC29A1, F3, LAMP1, NUFIP1, PRPF6, PTK6, TUBA3C, RFNG, UBXN1, KMT2A, ATXN2L, HPS1, DGKE, TTC28, AGPAT2, WHRN, ZNF821

Decreased expression (97):
- ABCA11P (ATP binding cassette subfamily A member 11, pseudogene)
- ACSF2 (acyl-CoA synthetase family member 2)
- ALG12 (ALG12 alpha-1,6-mannosyltransferase)
- ALPK1 (alpha kinase 1)
- ALS2CL (ALS2 C-terminal like)
- ANP32A-IT1 (ANP32A intronic transcript 1)
- ARMC7 (armadillo repeat containing 7)
- ATG2A (autophagy related 2A)
- B3GNT4 (UDP-GlcNAc:betaGal beta-1,3-N-acetylglucosaminyltransferase 4)
- BAK1 (BCL2 antagonist/killer 1)
- BCL2L13 (BCL2 like 13)
- BCL7B (BAF chromatin remodeling complex subunit BCL7B)
- BMP4 (bone morphogenetic protein 4)
- C14orf132 (chromosome 14 open reading frame 132)
- CALCOCO1 (calcium binding and coiled-coil domain 1)
- CASP3 (caspase 3)
- CATSPERZ (catsper channel auxiliary subunit zeta)
- CCDC57 (coiled-coil domain containing 57)
- CCDC68 (coiled-coil domain containing 68)
- CCT6B (chaperonin containing TCP1 subunit 6B)
- CEP97 (centrosomal protein 97)
- CES3 (carboxylesterase 3)
- CYP20A1 (cytochrome P450 family 20 subfamily A member 1)
- CYP26A1 (cytochrome P450 family 26 subfamily A member 1)
- DSE (dermatan sulfate epimerase)
- DUSP13B (dual specificity phosphatase 13B)
- EGLN3 (egl-9 family hypoxia inducible factor 3)
- EIF5 (eukaryotic translation initiation factor 5)
- ELSPBP1 (epididymal sperm binding protein 1)
- EMSY (EMSY transcriptional repressor, BRCA2 interacting)
- ENTREP1 (endosomal transmembrane epsin interactor 1)
- ETAA1 (ETAA1 activator of ATR kinase)
- FLT4 (fms related receptor tyrosine kinase 4)
- FZD3 (frizzled class receptor 3)
- GCHFR (GTP cyclohydrolase I feedback regulator)
- GHR (growth hormone receptor)
- GJA1 (gap junction protein alpha 1)
- GPRC5A (G protein-coupled receptor class C group 5 member A)
- GRTP1 (growth hormone regulated TBC protein 1)
- HINFP (histone H4 transcription factor)
- HMOX1 (heme oxygenase 1)
- HSPA1A (heat shock protein family A (Hsp70) member 1A)
- HSPA2 (heat shock protein family A (Hsp70) member 2)
- IFT56 (intraflagellar transport 56)
- IFT74 (intraflagellar transport 74)
- IP6K1 (inositol hexakisphosphate kinase 1)
- ITGA3 (integrin subunit alpha 3)
- ITGA5 (integrin subunit alpha 5)
- KCNMB3 (potassium calcium-activated channel subfamily M regulatory beta subunit 3)
- KIZ (kizuna centrosomal protein)
- KLF11 (KLF transcription factor 11)
- KRT13 (keratin 13)
- LHFPL2 (LHFPL tetraspan subfamily member 2)
- MICOS10P1 (MICOS10 pseudogene 1)
- MKNK1 (MAPK interacting serine/threonine kinase 1)
- NDE1 (nudE neurodevelopment protein 1)
- NIPSNAP2 (nipsnap homolog 2)
- NPY1R (neuropeptide Y receptor Y1)
- NR1D2 (nuclear receptor subfamily 1 group D member 2)
- OTUB2 (OTU deubiquitinase, ubiquitin aldehyde binding 2)
- P4HA1 (prolyl 4-hydroxylase subunit alpha 1)
- PAIP2B (poly(A) binding protein interacting protein 2B)
- PC (pyruvate carboxylase)
- PGP (phosphoglycolate phosphatase)
- PLAC8 (placenta associated 8)
- PLD3 (phospholipase D family member 3)
- PLEKHM2 (pleckstrin homology and RUN domain containing M2)
- PRMT7 (protein arginine methyltransferase 7)
- PRRG2 (proline rich and Gla domain 2)
- RALGPS2 (Ral GEF with PH domain and SH3 binding motif 2)
- RIPK1 (receptor interacting serine/threonine kinase 1)
- RNF19A (ring finger protein 19A, RBR E3 ubiquitin protein ligase)
- SFMBT1 (Scm like with four mbt domains 1)
- SLC25A28 (solute carrier family 25 member 28)
- SLC35C1 (solute carrier family 35 member C1)
- SMA4
- SMG1 (SMG1 nonsense mediated mRNA decay associated PI3K related kinase)
- SOAT1 (sterol O-acyltransferase 1)
- SOX3 (SRY-box transcription factor 3)
- SPIDR (scaffold protein involved in DNA repair)
- TBC1D17 (TBC1 domain family member 17)
- TBX19 (T-box transcription factor 19)
- TCTA (T cell leukemia translocation altered)
- TMSB15A (thymosin beta 15A)
- ULK1 (unc-51 like autophagy activating kinase 1)
- USB1 (U6 snRNA biogenesis phosphodiesterase 1)
- XAB2 (XPA binding protein 2)
- XK (X-linked Kx blood group antigen, Kell and VPS13A binding protein)
- YIF1B (Yip1 interacting factor homolog B, membrane trafficking protein)
- ZBTB39 (zinc finger and BTB domain containing 39)
- ZBTB6 (zinc finger and BTB domain containing 6)
- ZFP30 (ZFP30 zinc finger protein)
- ZNF141 (zinc finger protein 141)
- ZNF266 (zinc finger protein 266)
- ZNF276 (zinc finger protein 276)
- ZNF33B (zinc finger protein 33B)
- ZNF432 (zinc finger protein 432)

Set: AR-A014418-7092
